# CPD001 MCF7 6H-clofilium tosylate-10.0

Organism: Homo sapiens
Source: Enrichr library LINCS L1000 Chem Pert
Set type: genes differentially expressed after treatment with a drug or compound
Resource: https://clue.io/

Up-regulated or higher (13):
CDK1, PIGF, MIR9-1HG, ADH5, AKIRIN2-AS1, ATOSB, CLDN7, BNC2, COPZ2, ARHGAP35, SHTN1, ABCA4, GABRA4

Down-regulated or lower (31):
CFLAR, DBR1, ANXA2P2, DDX19A, ABR, INPP1, TAX1BP1, RGS10, IDH3A, YME1L1, GRM2, COMMD8, NR2F6, P2RY2, C2, DUSP3, ZNF148, ASB4, NOTCH1, SOX11, ADAM17, STK38, P2RY13, PGRMC1, FUBP1,
MOG, C8orf44, C2CD2, ARHGAP25, RAB11B, XK
